Organism: Homo sapiens
Source: Enrichr library LINCS L1000 Chem Pert
Set type: genes differentially expressed after treatment with a drug or compound
Resource: https://clue.io/

Up-regulated or higher (79):
ABR, ADH5, AKAP8L, ANGPTL2, ANKRA2, ANKRD10, ANP32A, ANXA2P1, APOE, ARHGEF3, ARHGEF6, ARID1A, ASMTL-AS1, ATF7IP, ATP11A, ATP2A3, ATP6V1E1, AVEN, AZGP1P1, BAP1, CA14, CACNG4, CACNG5, CALU, CAPZA2,
CASP1, CCDC59, CCHCR1, CCND1, CDH15, CETN1, CLN3, COPZ2, CSN1S1, CXCL9, DLEU2, DNAI2, E2F2, EDEM3, ERG, ESR1, ETV2, FAM107A, FOSL2, FOXC2, FOXJ2, GPR107, GPR22, GUCY1B1, HEBP1,
HEMK1, HIGD1B, HIGD2A, HLF, HLTF, HNF4G, HSPG2, JPT2, LOXL1, NABP1, NOX4, OGFOD3, PKP3, PMM2, PTK2B, PUDP, RBMX, REG1CP, RFPL2, RTCB, SPACA9, SQOR, TAF4, TBC1D1, TLCD3A,
TMEM97, UBQLN2, UNC93B1, ZMIZ1

Down-regulated or lower (75):
- ABHD4 (abhydrolase domain containing 4, N-acyl phospholipase B)
- ACTB (actin beta)
- ADAM5 (ADAM metallopeptidase domain 5 (pseudogene))
- ADK (adenosine kinase)
- ALDH3B1 (aldehyde dehydrogenase 3 family member B1)
- AMD1 (adenosylmethionine decarboxylase 1)
- ANKLE2 (ankyrin repeat and LEM domain containing 2)
- API5 (apoptosis inhibitor 5)
- APPBP2 (amyloid beta precursor protein binding protein 2)
- AQP1 (aquaporin 1 (Colton blood group))
- ATF1 (activating transcription factor 1)
- ATP2A3 (ATPase sarcoplasmic/endoplasmic reticulum Ca2+ transporting 3)
- ATXN7L1 (ataxin 7 like 1)
- BHLHE40 (basic helix-loop-helix family member e40)
- BTN3A1 (butyrophilin subfamily 3 member A1)
- C2CD2 (C2 calcium dependent domain containing 2)
- CALM1 (calmodulin 1)
- CCDC92 (coiled-coil domain containing 92)
- CCL5 (C-C motif chemokine ligand 5)
- CD164 (CD164 molecule)
- CD47 (CD47 molecule)
- CD84 (CD84 molecule)
- CDC16 (cell division cycle 16)
- CDK7 (cyclin dependent kinase 7)
- CDKL5 (cyclin dependent kinase like 5)
- CES1 (carboxylesterase 1)
- CES3 (carboxylesterase 3)
- CHIC2 (cysteine rich hydrophobic domain 2)
- CLN3 (CLN3 lysosomal/endosomal transmembrane protein, battenin)
- CNOT4 (CCR4-NOT transcription complex subunit 4)
- CNOT7 (CCR4-NOT transcription complex subunit 7)
- COL5A1 (collagen type V alpha 1 chain)
- CPNE6 (copine 6)
- CTSE (cathepsin E)
- CTTN (cortactin)
- DAXX (death domain associated protein)
- DCK (deoxycytidine kinase)
- DEGS1 (delta 4-desaturase, sphingolipid 1)
- DUSP3 (dual specificity phosphatase 3)
- EPB41L1 (erythrocyte membrane protein band 4.1 like 1)
- EPS8L2 (EPS8 signaling adaptor L2)
- ERBB2 (erb-b2 receptor tyrosine kinase 2)
- ETF1 (eukaryotic translation termination factor 1)
- FAM50A (family with sequence similarity 50 member A)
- FXYD6 (FXYD domain containing ion transport regulator 6)
- GABBR1 (gamma-aminobutyric acid type B receptor subunit 1)
- GFI1B (growth factor independent 1B transcriptional repressor)
- GMIP (GEM interacting protein)
- GPM6A (glycoprotein M6A)
- GPR161 (G protein-coupled receptor 161)
- H2AC4 (H2A clustered histone 4)
- H2AC6 (H2A clustered histone 6)
- H2AC8 (H2A clustered histone 8)
- HNRNPH3 (heterogeneous nuclear ribonucleoprotein H3)
- HROB (homologous recombination factor with OB-fold)
- IKBKE (inhibitor of nuclear factor kappa B kinase subunit epsilon)
- JMJD6 (jumonji domain containing 6, arginine demethylase and lysine hydroxylase)
- KCNK15 (potassium two pore domain channel subfamily K member 15)
- LPGAT1 (lysophosphatidylglycerol acyltransferase 1)
- MTCL1 (microtubule crosslinking factor 1)
- MYL9 (myosin light chain 9)
- NRAS (NRAS proto-oncogene, GTPase)
- NRP1 (neuropilin 1)
- NTRK2 (neurotrophic receptor tyrosine kinase 2)
- OR10J1 (olfactory receptor family 10 subfamily J member 1)
- OXCT1 (3-oxoacid CoA-transferase 1)
- PSME2 (proteasome activator subunit 2)
- PSMG1 (proteasome assembly chaperone 1)
- PTK2 (protein tyrosine kinase 2)
- SACK1E (scaffolding CK1 anchoring protein E)
- SLC22A17 (solute carrier family 22 member 17)
- TIMM17B (translocase of inner mitochondrial membrane 17B)
- TRAPPC6A (trafficking protein particle complex subunit 6A)
- ZSCAN18 (zinc finger and SCAN domain containing 18)
- ZSCAN2 (zinc finger and SCAN domain containing 2)

Gene set: CPC008 PC3 24H-ncgc00182393-01-10.0
